# Crizotinib (hydrochloride)_SW 1271

Organism: Homo sapiens
Source: Harmonizome dataset Tahoe Therapeutics Tahoe 100M Perturbation Atlas
Set type: drug perturbation
Association: gene-drug perturbation associations by differential expression of gene following drug perturbation
Measurement: gene expression by RNA-seq

Crizotinib (hydrochloride) perturbation in SW 1271 cell line (Tahoe Therapeutics)

Increased expression (100):
- MYH9 (myosin heavy chain 9)
- VIM (vimentin)
- CANX (calnexin)
- PTMA (prothymosin alpha)
- PPP1R15A (protein phosphatase 1 regulatory subunit 15A)
- PALM2AKAP2 (PALM2 and AKAP2 fusion)
- PABPC1 (poly(A) binding protein cytoplasmic 1)
- HSP90AB1 (heat shock protein 90 alpha family class B member 1)
- MT2A (metallothionein 2A)
- HNRNPU (heterogeneous nuclear ribonucleoprotein U)
- HNRNPA1 (heterogeneous nuclear ribonucleoprotein A1)
- TPX2 (TPX2 microtubule nucleation factor)
- CUL3 (cullin 3)
- CEP250 (centrosomal protein 250)
- MKI67 (marker of proliferation Ki-67)
- AKAP13 (A-kinase anchoring protein 13)
- NPM1 (nucleophosmin 1)
- HNRNPA2B1 (heterogeneous nuclear ribonucleoprotein A2/B1)
- HNRNPH1 (heterogeneous nuclear ribonucleoprotein H1)
- DIAPH1 (diaphanous related formin 1)
- TOP2A (DNA topoisomerase II alpha)
- FLNA (filamin A)
- ELL2 (elongation factor for RNA polymerase II 2)
- TNIP1 (TNFAIP3 interacting protein 1)
- NAMPT (nicotinamide phosphoribosyltransferase)
- SEPTIN2 (septin 2)
- AKAP12 (A-kinase anchoring protein 12)
- FN1 (fibronectin 1)
- EEF2 (eukaryotic translation elongation factor 2)
- ARL6IP1 (ARL6 interacting reticulophagy regulator 1)
- PKM (pyruvate kinase M1/2)
- UGCG (UDP-glucose ceramide glucosyltransferase)
- DDX6 (DEAD-box helicase 6)
- HILPDA (hypoxia inducible lipid droplet associated)
- EIF4G1 (eukaryotic translation initiation factor 4 gamma 1)
- NPTN (neuroplastin)
- SOD2 (superoxide dismutase 2)
- SNRNP200 (small nuclear ribonucleoprotein U5 subunit 200)
- HDGF (heparin binding growth factor)
- CENPF (centromere protein F)
- BASP1 (brain abundant membrane attached signal protein 1)
- MACF1 (microtubule actin crosslinking factor 1)
- IGFBP3 (insulin like growth factor binding protein 3)
- DYNC1H1 (dynein cytoplasmic 1 heavy chain 1)
- HSPA5 (heat shock protein family A (Hsp70) member 5)
- ABL1 (ABL proto-oncogene 1, non-receptor tyrosine kinase)
- UBE2D3 (ubiquitin conjugating enzyme E2 D3)
- TRA2B (transformer 2 beta homolog)
- RPL26 (ribosomal protein L26)
- LDHA (lactate dehydrogenase A)
- PNN (pinin, desmosome associated protein)
- HNRNPDL (heterogeneous nuclear ribonucleoprotein D like)
- AFF4 (ALF transcription elongation factor 4)
- FLNB (filamin B)
- RPS3 (ribosomal protein S3)
- ZNF292 (zinc finger protein 292)
- CALR (calreticulin)
- HDLBP (high density lipoprotein binding protein)
- CCNB1 (cyclin B1)
- KMT2C (lysine methyltransferase 2C)
- RAB3GAP1 (RAB3 GTPase activating protein catalytic subunit 1)
- G3BP1 (G3BP stress granule assembly factor 1)
- NEDD4 (NEDD4 E3 ubiquitin protein ligase)
- SERPINB1 (serpin family B member 1)
- MSANTD3 (Myb/SANT DNA binding domain containing 3)
- MAP3K20 (mitogen-activated protein kinase kinase kinase 20)
- SMC1A (structural maintenance of chromosomes 1A)
- GPC6 (glypican 6)
- CEP290 (centrosomal protein 290)
- UBR5 (ubiquitin protein ligase E3 component n-recognin 5)
- IRAK2 (interleukin 1 receptor associated kinase 2)
- CYTH1 (cytohesin 1)
- CASC3 (CASC3 exon junction complex subunit)
- SPTBN1 (spectrin beta, non-erythrocytic 1)
- P4HB (prolyl 4-hydroxylase subunit beta)
- RSRC2 (arginine and serine rich coiled-coil 2)
- WDFY1 (WD repeat and FYVE domain containing 1)
- STAT3 (signal transducer and activator of transcription 3)
- MAPK8 (mitogen-activated protein kinase 8)
- MATR3 (matrin 3)
- EIF4B (eukaryotic translation initiation factor 4B)
- CHD3 (chromodomain helicase DNA binding protein 3)
- CDK1 (cyclin dependent kinase 1)
- RPS12 (ribosomal protein S12)
- MED23 (mediator complex subunit 23)
- APP (amyloid beta precursor protein)
- FOXJ3 (forkhead box J3)
- SET (SET nuclear proto-oncogene)
- TUBB4B (tubulin beta 4B class IVb)
- PPP1R12B (protein phosphatase 1 regulatory subunit 12B)
- NACA (nascent polypeptide associated complex subunit alpha)
- EIF2AK3 (eukaryotic translation initiation factor 2 alpha kinase 3)
- ASXL1 (ASXL transcriptional regulator 1)
- PPP4R4 (protein phosphatase 4 regulatory subunit 4)
- PYGL (glycogen phosphorylase L)
- DIAPH3 (diaphanous related formin 3)
- PMAIP1 (phorbol-12-myristate-13-acetate-induced protein 1)
- PRPF8 (pre-mRNA processing factor 8)
- PCMTD1 (protein-L-isoaspartate (D-aspartate) O-methyltransferase domain containing 1)
- RPL19 (ribosomal protein L19)

Decreased expression (100):
GAPDH, HMGA2, ZBTB20, GBE1, INTS6, ANXA2, N4BP2L2, GNAS, TAS2R14, NUFIP2, TMSB10, TBC1D8, SMYD3, ATM, DST, CD44, IGF2, PRKCA, ZCCHC7, KCNMA1, PBX3, UACA, DPYD, ANKHD1, NF1,
SPOCK1, GOLGA4, AP3B1, IMMP2L, IGF2BP2, PARD3, OGT, RABGEF1, ANXA1, ZNF207, POTEF, RBM39, GPATCH2L, CWF19L2, CBFA2T2, PTK2, COL5A1, AGAP1, EGR1, TRPC4AP, PTPRK, SERPINE2, HERC4, SAMD4A, RPS8,
SMURF2, BICD1, PCED1B, ESYT2, STARD13, ZC3HAV1, HDAC9, IFRD1, ZNF638, RSF1, RPLP1, BPTF, CDKAL1, RAD51B, DNAAF9, RBM25, TAOK1, RORA, CD2AP, PFN1, TBL1XR1, NAP1L4, CBL, ACTG1, CCDC91,
GORASP2, CDK12, VCL, CDK6, RUNX1, IDS, PRRC2C, RPL31, ZFP36L1, TANC2, PCNX4, IFIT2, RHEB, RPS20, EXOC4, NIPBL, HMGB1, WSB1, QKI, TRMT11, YAP1, SYNGAP1, OSMR, CDH4, RFX7
